Organism: Homo sapiens
Source: Enrichr library LINCS L1000 Chem Pert
Set type: genes differentially expressed after treatment with a drug or compound
Resource: https://clue.io/

Up-regulated or higher (57):
ABCC3, ADGRF5, ALCAM, BCAS3, CCDC47, CDH2, CHST1, COCH, COMP, COTL1, DHDDS, EDEM1, FABP4, FCGBP, FKBP1B, HACD1, HAPLN1, HLA-DQA1, HOMER2, IFI6, IGHM, IGL, IKBKE, INPP5F, ITM2A,
KAT2B, LAMP3, LXN, MAOA, MYO1B, NID2, NPR3, NTS, P4HA1, PECAM1, PIR, POSTN, PPARG, PRAME, PSD3, RPL39L, SDC2, SEL1L3, SLC1A1, SLC4A4, SMC1A, SMYD3, SORD, ST3GAL5, ST6GAL1,
STS, STXBP2, TCF4, TIMP3, TSPAN7, VWA5A, WSB2

Down-regulated or lower (120):
ABL1, ACSL1, ADRB2, ARHGEF2, ARID4B, ATF3, AZGP1, BTG1, BTG2, CBR3, CCL5, CCNF, CD24, CDC25A, CDC42EP4, CDCA4, CDKN1B, CDKN2AIP, CEBPB, CEBPD, CEBPG, CLU, CRISP3, CSNK1D, CXCL11,
DCLRE1C, DDIT3, DDIT4, DKK1, DNAJB1, DUSP1, DUSP4, DUSP5, DUSP6, EGR1, EIF5, ETS2, FBXL12, FOSL1, GADD45A, GADD45B, GATA6, GCH1, GDF15, GZMB, HES1, HMGB2, HNRNPDL, HOXA1, HOXA5,
HSPA6, IER2, IER3, IER5, IRF1, ISG20L2, KLF10, KLF5, KLK10, LDLR, LRIG1, MAFB, MARCKS, MAT2A, MCL1, MME, MTF2, MYC, NET1, NFIL3, NFKBIA, NKG7, NRIP1, OSR2, PARP2,
PFKFB3, PHLDA1, PLAGL2, PLK2, PMAIP1, POLR1C, PROM1, PSPH, PTGER4, RGS2, RND3, RPL10, RPL37A, RPP38, RRS1, RYBP, SCGB1D2, SCGB2A1, SCGB2A2, SERPINA1, SERPINB2, SERPINE1, SESN1, SFRP1, SGK1,
SLC30A1, SNAI2, SOX9, SUV39H1, TFAP2A, TGFBR3, TGIF1, TIPARP, TRIB3, TRIM27, TSC22D1, TSC22D2, TSKU, USP1, VEGFA, WEE1, ZFP36, ZFP36L1, ZFP36L2, ZNF232

Gene list: LJP006 MCF10A 3H-alvocidib-0.12
